Organism: Rattus norvegicus
Source: Enrichr library DrugMatrix
Set type: genes differentially expressed in rat or human cells and tissues after a compound
Resource: https://ntp.niehs.nih.gov/drugmatrix/

Up-regulated or higher (304):
Lhpp, Rpsa, Rarres2, Eef1b2, Pgcka1, Serp1, Tram1, Sec23b, Ptpn6, Slc66a2, Ptcd3, Tln1, Acaa2, Dync1i2, Rps6, Atp6v1f, Creld2, Ddx6, Polr2g, Vdac3, Jagn1, Cyb5a, Ndufb10, Acsl4, Psat1,
Mrps5, Cryz, Tmem176a, Bri3, Trappc5, C1qbp, C1qa, Ipo7, Krt7, Lad1, Mtarc1, Ldha, Uba2, Ndufs7, G0s2, Ddc, Rhog, Trim28, Rps8, Tyrobp, Spop, Gnptg, Eif3g, Lsm5, Cxxc5,
Cr1l, Ctsl, Rtl8a, Igfbp2, Clcnka, Rps5, Psme1, C5h1orf210, Npm1, Klk1b3, Psma4, Ltap1, Tceal9, Clu, Epcam, Dennd5a, Rps17, Mrpl15, Esd, Glyatl2, Ciao2b, Mmp11, Snrnp27, Rps20, Nupr1,
Eif3h, Puf60, Tmem252, Capg, Hspe1, Serbp1, Psmb3, Sod1, Flna, Rnasek, Ms4a7, Med1, Rpl35a, Stat3, Bsg, Nipsnap1, Tagln, Fam98a, Smim14, C1h11orf58, Rpl6, Sparc, Farsb, Sec11c, Msl2,
C1qc, Dab2ip, Tmem147, Wfdc2, Tmem50a, Manf, Hprt1, Kdelr2, Nme2, Vps29, Mrpl18, Ndufb11, Selenof, Ctss, Ndufa5, Rbm3, Fkbp11, Ostf1, Tmem128, Lcp1, Ankrd13c, Cp, Decr1, Arrb2, Sft2d1,
Clec4a3, Nme3, Rack1, Hspa5, Rexo2, Lsp1, Tmem205, Grpel1, Taldo1, Mrpl17, Apoa1, Sulf2, Ube2b, Ufsp2, Rpl12, Rpl10, Aif1, Mgp, Tmed10, Rpl21, Baz1b, Eif2s2, Psmb10, Use1, Pabir1,
Manba, Ndufb8, Uso1, Eps8, RGD1561181, Lamtor2, Shisa5, Rpl32, Lyz2, Ca2, Tns1, Ren, Mrps7, Txn1, Stt3b, Cdc42, Trappc6a, Atp1b1, Timm10, Trappc2, Gsta2, Rps10, LOC120101643, Fth1, Mrps35,
Rnf130, Rps3a, Cnot8, Vim, Tmed2, Pck2, Rpl39, Rps15, Rps11, Spp1, Myadm, Tspan3, Snrpel1, Son, Etnk1, Gpnmb, Itgb2, Rheb, Phb2, Cdkn1c, Psma6, Rbis, Mecom, Sub1, Plpp5,
Polg2, Tagln2, Yipf5, Rnaset2, Cops9, Tnc, Pole4, Unc93b1, Atp6v0b, Timm13, Gnpnat1, RGD1564906, S100a4, Hmgn1, Hck, Adtrp, Rpl29, Hspa8, Rpl10a, Arhgdib, Sec11a, LOC100125365, Mat2b, Zfand6, Dnajb9,
Rnps1, Map4k3, Tmed7, Cmc1, Apoe, Adamtsl4, Sirt7, Pfdn5, Upb1, Psme2, Slc34a2, Tmem50b, Pnrc2, Arl2bp, Cxcl12, Bdh2, Dhrs1, Tpt1, Tmed9, Tnfsf12, Anxa1, Ssr2, Acaa1b, Gars1, Txnip,
Tpm2, Rpl23, Gstp1, Pacc1, Cd63, Jade1, Prodh2, Glul, Ccl6, Ppp2cb, Gda, Selenoh, Ivns1abp, Itpa, Msl1, Cubn, Itm2c, Folr1, Sdf2l1, Snn, Churc1, Laptm5, C1qb, Tbca, Nap1l1,
Nus1, Guk1, Btf3, Ndufb7, Atp5po, Cd53, Wdfy1, Fcgr3a, Pdia3, Psmd5, Gpx8, Ly86, Gnb1, Hao2, Hnrnpk, Ehhadh, Fcf1, Ptpn18, Ugp2, Snw1, Cox7a2l, Npc2, Pck1, Naaa, Mtarc2,
Ltbp4, Rps19, Sptlc1, Spcs3

Down-regulated or lower (296):
Aadat, Abca2, Abhd14a, Abhd14b, Acadm, Acads, Ackr3, Acox1, Acsm2, Acss2, Acy1, Acyp1, Adhfe1, Adi1, Adora3, Auh, Agtrap, Agxt2, Ahcy, Ak2, Akr1a1, Akr7a3, Alad, Alas2, Anpep,
Apcs, Apoo, Aspa, Atf3, Atp5f1a, Atp5f1c, Atp5f1d, Atp5mc3, Atp5mf, Atp5pb, Atp6v1c1, Bach1, Bag3, Banf1, Bckdk, Bex3, Bkgd, Bmal1, Bnip3l, Btg2, C18h18orf32, Calb1, Calml4, Camk2n1, Canx,
Ccn2, Ccng1, Cd74, Cdo1, Cela1, Chpt1, Chst10, Cisd3, Cltrn, Cmbl, Cmpk1, Cndp1, Coa5, Comt, Cops6, Cpeb4, Cpq, Cpt1a, Crat, Cryab, Crym, Csad, Ctdsp1, Cth, Ctsd,
Cwc27, Cycs, Cyp2e1, Dao, Dcxr, Defb1, Degs1, Depp1, Dhtkd1, Dio1, Dmgdh, Dpp4, Dpp7, Dstn, Dusp2, Dusp5, Dusp7, Echdc2, Echs1, Eci3, Egf, Eif4g2, Eif5, Emc3, Eps8l2,
Espn, Ethe1, F3, Fads1, Fahd1, Fahd2a, Fbln5, Fbp1, Fbxw5, Fmo1, Fmo3, Fos, Ftcd, Furin, Fxyd2, Gamt, Gatm, Gbe1, Gc, Gclc, Gclm, Gdi2, Gem, Ggh, Gk,
Glod5, Gng13, Gpx3, Grn, Gss, Gsta3, Gucy1b2, H1f0, Haao, Hacl1, Hadh, Hmga2, Hnmt, Hpn, Hsbp1, Hsd11b2, Hsd17b10, Htra1, Iah1, Id2, Idh3g, Ier2, Ifrd1, Igfbp3, Inhbe,
Inmt, Ipmk, Irak2, Isca1, Isg20l1, Itgb1, Jun, Kank1, Kcna2, Khk, Kifc1, Klf9, Lactb2, Lamp1, Lamp2, Ldhd, LOC103690178, LOC302085, LOC690109, Lrpap1, Mccc1, Mdh1, Mgst1, Mmp2, Mpc1,
Mpp1, Mrpl16, Msrb1, Nat8f3, Ndfip1, Ndrg1, Ndufb5, Nherf1, Ninj1, Nlgn2, Nlrp6, Nptxr, Nudt4, Oplah, Osgin1, Pacsin2, Pah, Pdcd2, Pdk2, Pebp1, Pecr, Per1, Pgap6, Pgk1, Pgrmc1,
Pkig, Plau, Plbd2, Plekhb2, Pmpca, Pnpla2, Pnrc1, Pold4, Ppfia4, Ppm1b, Ppp1cc, Prdx1, Prlr, Proc, Prph, Psma2, Psph, Ptgds, Pth2r, Pxmp4, Rab11fip5, Rab17, Ranbp1, Rb1, Rbm8a,
Rbp1, Rdh16, Rfk, RGD1565889, Rhcg, Rida, Rin2, Rnls, RT1-Da, Samm50, Scoc, Sdc2, Sdhb, Sdhd, Selenop, Sephs1, Sephs2, Sert1, Sertad1, Sfrp2, Slc16a1, Slc17a5, Slc19a1, Slc22a1, Slc22a12,
Slc22a2, Slc25a10, Slc25a25, Slc25a3, Slc25a30, Slc25a4, Slc27a2, Slc37a4, Slc38a2, Slc39a8, Slc3a1, Slc3a2, Slc6a18, Slc7a12, Slc7a7, Slco1a1, Slco1a8, Snx6, Sostdc1, Sparcl1, Sptbn1, Srsf5, Stmn1, Suclg1, Sypl1,
Tcea3, Tff3, Tfrc, Tgoln2, Tollip, Tsc22d3, Tsen34, Tst, Tuba1b, Uap1l1, Ube2f, Ugdh, UGT1A6, Umod, Uqcrc2, Uqcrh, Wnk1, Ywhah, Zfp354a, Zfp36, Zfp36l1

Gene set: Cyclosporin A-350 mg/kg in Corn Oil-Rat-Kidney-5d
